NUMA1
Homo sapiens, CM4AI KOLF21J CRISPRi Gene Perturbation Atlas, Harmonizome

Up-regulated genes (220):
ABCA13, ABCA3, ABCG4, ACSM5, ADH1A, ADRB2, AGAP2, AIFM3, ALAS2, ALDH3A1, ALDH8A1, ANKRD2, ANKRD61, ANXA1, APBA3, APOBEC3H, APOL6, ARHGEF18, ARHGEF33, ARIH2, ASCL1, ASCL3, ASTL, B3GNT3, BARHL1,
BHLHA9, C19orf38, C19orf67, C1orf216, C1QL2, C2CD4D, C2orf78, CA4, CARD6, CCR7, CD27, CD80, CDCP2, CDH10, CDK20, CFAP119, CFAP141, CFAP276, CHMP2B, CIAO3, CIMAP1B, CLCF1, CLEC4C, CLXN, CNTN2,
COPS2, CPSF2, CREB3L3, CRYGB, CST11, CST4, CTAGE9, CYP26C1, CYP2C19, DCST1, DECR1, DNAAF1, DNAI7, DRC5, DUSP23, DYTN, EBF2, EPCIP, EPX, EPYC, ERC1, ERFL, EXD1, FAIM2, FAM177B,
FBP2, FGR, FUT6, FZD1, GABARAPL2, GAD2, GMNC, GP1BB, GPR149, GPR162, GRAP2, GZMM, H1-6, HAMP, HES3, HMG20A, HPSE, HSPB2, HSPB6, HTR6, IGFL3, ILRUN, ITGA11, JAK1, KCND3,
KCNE4, KRT86, LCN15, LEF1, LGALS14, LHX2, LOC107986837, LOC114841035, LRRC19, LRRC46, MAJIN, MAP3K9, MIGA1, MMP20, MOBP, MROH5, MRPS18B, MRPS27, MS4A12, MT1M, MUSTN1, MYH15, MYOCOS, MYORG, NECTIN4,
NEUROD1, NHLH1, NIP7, NMBR, NNMT, NOSTRIN, NOTCH4, NOTO, NOX1, NRSN1, NT5C, NT5C1A, NYX, OPRL1, OR2H2, OR2L2, OR52I2, OR9A2, ORM1, P2RY4, PARP15, PARP3, PAX5, PCSK5, PDCD1,
PDCL2, PHGR1, PIP4P2, PKD2L1, PLEKHG3, PLIN5, PNLDC1, PPP1R14D, PRDM1, PRSS41, PTGDS, R3HDML, RASL11A, RASSF10, REELD1, RLN3, RPS6KC1, S100G, SCRG1, SEMG1, SERTM2, SIVA1, SLC15A5, SLC22A13, SLC22A24,
SLC23A1, SLC2A5, SLC35F4, SLC39A4, SLC46A2, SLC4A9, SLC6A12, SLC9A3, SLFN11, SMIM45, SMPX, SOWAHB, SOX30, SPINK14, SPMIP1, SPMIP11, SULT6B1, TBC1D21, TDRD6, TEX12, TIGIT, TMEM121, TMEM150B, TMEM225B, TMEM40,
TMEM82, TNFSF15, TOR3A, TPPP2, TRMT11, TRPM8, TSPAN16, TTC22, TVP23B, UCN, VAX2, WDR72, WEE2, XKR9, YPEL4, ZC3H12B, ZMYND12, ZNF273, ZNF501, ZPBP
